Gene list: CPC020 A375 6H-BRD-K02562327-10.0
Species: Homo sapiens
Database: Enrichr library LINCS L1000 Chem Pert
Set type: genes differentially expressed after treatment with a drug or compound
Resource: https://clue.io/

Up-regulated or higher (21):
RAC2, DNMT1, IL22RA1, JMJD7, IGHM, CTNNA1, COPZ2, HTR5A, IL12A, IFNGR1, APOE, ITGA4, NPR2, HUNK, DPF2, CARMIL1, ARFGAP1, C5, ATP6V0A1, NPRL3, SOS2

Down-regulated or lower (10):
PTPRK, DYRK1B, MBD3, IGF2R, HEG1, ARHGAP15, KCNJ12, MELK, IL21R, TFDP1
